Organism: Homo sapiens
Source: Enrichr library LINCS L1000 Chem Pert
Set type: genes differentially expressed after treatment with a drug or compound
Resource: https://clue.io/

Up-regulated or higher (82):
AASS, ABHD6, ADCY2, ADH5, ALMS1, AMACR, ANK2, APEH, APOOL, ARFRP1, ASGR2, ASRGL1, BAG4, BBS4, BIRC2, BRCA2, BTD, C2CD5, C5, CA4, CD3G, CD4, CDC42EP1, CEP170, CEP57,
CEP76, CILP, CPD, CUL4B, CYP3A43, DHX9, DKFZP434A062, DYRK1B, FLJ42627, FPGS, FUT9, GADD45B, GATD3, GBE1, GRN, GTF2H3, HDAC6, HNRNPD, MNAT1, NPHP4, NQO2, PAX4, PGGHG, PLCE1, PLP1,
PLS3, PLXDC1, PLXNA1, PODXL, POLR2J, POLR3F, PRX, PWP1, RFX1, RPL31, SLC22A1, SLC30A10, SLC38A6, SLC38A7, SLC3A2, SOD2, SPIDR, SPINK2, SPPL2B, SQLE, SRC, SRGN, SSTR3, TANK, TLCD3A,
TRIB3, TRIM13, UTP25, XK, ZNF821, ZNF83, ZNF862

Down-regulated or lower (28):
- CIB2 (calcium and integrin binding family member 2)
- ALDOA (aldolase, fructose-bisphosphate A)
- ALDH9A1 (aldehyde dehydrogenase 9 family member A1)
- DHRS9 (dehydrogenase/reductase 9)
- ATP2A3 (ATPase sarcoplasmic/endoplasmic reticulum Ca2+ transporting 3)
- CASKIN2 (CASK interacting protein 2)
- HAVCR1 (hepatitis A virus cellular receptor 1)
- AKTIP (AKT interacting protein)
- DPY19L2P2 (DPY19L2 pseudogene 2)
- ZNF10 (zinc finger protein 10)
- FAM53B (family with sequence similarity 53 member B)
- MPP3 (MAGUK p55 scaffold protein 3)
- ATP8B2 (ATPase phospholipid transporting 8B2)
- ACTB (actin beta)
- IFT122 (intraflagellar transport 122)
- BRD3OS (BRD3 opposite strand)
- DPF2 (double PHD fingers 2)
- BEX4 (brain expressed X-linked 4)
- DNPH1 (2'-deoxynucleoside 5'-phosphate N-hydrolase 1)
- GABBR1 (gamma-aminobutyric acid type B receptor subunit 1)
- HLTF (helicase like transcription factor)
- FTSJ1 (FtsJ RNA 2'-O-methyltransferase 1)
- NPBWR2 (neuropeptides B and W receptor 2)
- CD84 (CD84 molecule)
- DTNA (dystrobrevin alpha)
- FGF2 (fibroblast growth factor 2)
- MELK (maternal embryonic leucine zipper kinase)
- CLEC1B (C-type lectin domain family 1 member B)

Gene set: CPC009 A549 6H-BRD-K39757396-10.0
